CRCGN012_HEPG2_24H:G15
Homo sapiens, Harmonizome dataset Carcinogenome Chemical Perturbation Carcinogenicity Signatures

withaferin-a 5.0 um perturbation at 24 h in HEPG2 (Carcinogenome)

Set type: small molecule perturbation
Association: gene-small molecule perturbation associations by differential expression of gene following small molecule perturbation
Measurement: gene expression by L1000 assay

Increased expression (956):
FOSL1, CDPF1, ABHD4, KLHL21, MCOLN1, FRS2, BAG3, TIMP2, HMOX1, TXNRD1, CARMIL1, TIPARP, BZW2, H2BC12, GFPT1, P4HA2, ATP11B, RNMT, KDM3A, KHDC4, TSC22D3, FHL2, GFOD1, PPP1R13B, DDIT4,
NUDT9, H2BC21, ETS1, GADD45A, DNAJB2, GADD45B, HSPB1, TXNL4B, PMAIP1, TESK1, BLCAP, MALT1, NPC1, SQSTM1, GNAI1, JADE2, NMU, DNAJB1, LOC128125814, TES, ZFP36, DHDDS, GOLT1B, FUT1, NOTCH1,
TERF2IP, TRIB1, TENT4A, HERC6, CHAC1, TP53BP2, HSPA6, LYN, PIK3CA, FOXO3, KDM5A, ANKRD10, RELB, GNAI2, CD9, CLPX, WDR47, PPP1R15A, NPDC1, UBE2L6, NDEL1, YPEL5, ATP6V1E1, IFNAR1, PLA2G4A,
MMAB, TSPYL2, IFRD1, MEST, CTNNAL1, ADI1, NUP58, LGMN, FOXO4, TUFT1, ARFIP2, ATF3, ANKRD12, RGS2, MAFF, MACO1, SMIM40, GPATCH2L, FOXD1, UCP1, NR1H2, PLEKHO2, HSPA1B, ARFGEF1, PSPC1,
SPTLC2, IGF2BP2, BAMBI, LIN37, MAPKAPK2, OSER1, PHKG2, ZNF557, FOS, RB1CC1, BCAS2, SHB, HAT1, TRIB3, ARID4B, CEP57, CIRSR, RNASE7, STIMATE, FEM1C, STX3, DYRK3, TBC1D15, H2BC3, JOSD1,
CENPQ, PHF1, EDN1, ZBTB10, MBNL2, F11R, MTCH1, SQOR, CDK3, AFF4, ABCC5, CAPN1, RAB21, RGS20, LCN2, YTHDC1, ZBTB35, RND3, MSRA, SOCS2, MBOAT7, BDKRB1, GATA3, NDRG1, C2CD2,
SPINT1, OSGIN1, ALKBH1, LPAR2, RASAL2, ODR4, R3HCC1L, TBPL1, ARL4C, HPSE, HSPBAP1, BBC3, EPHB2, IGF1R, HIVEP1, PI3, LINS1, LRRK1, DUSP14, RLF, ARMCX5-GPRASP2, MKLN1, ATP6V1D, SPSB1, TAF13,
MTHFD2, MAP1LC3B, CCNL1, MMP1, TPD52L2, JMJD6, PLP2, CGB8, IQGAP1, RRS1, RIOK3, PPP2R5E, RSRC2, TUT7, FAM13B, HOXA1, NFKBIL1, FAM53C, H1-5, DNAJB4, DNMT3A, GOLGA4, CDKN2AIP, CENPC, MAD2L1BP,
ALAS1, VSX1, JUN, BNIP3L, GTF2B, HERPUD1, TBCC, HINFP, MCOLN3, POLR1D, UFD1, ZNF222, ADGRE5, MANBA, EED, XPO4, WRN, HSPA1A, C6orf89, TRPM2, PSMD9, BTAF1, USP36, WASHC5, CDK7,
HOXA2, EPN3, WDR70, ROBO3, SLC27A3, GPER1, ATG2A, CERT1, TRAF6, CDK5R1, LRP12, ATG12, RIPK1, ARC, SPI1, GCC1, FBXL12, RBM22, SLC36A1, ZNF227, IL26, PRR15L, CHRFAM7A, GUCA2B, PARP11,
SLC9A1, H2BC6, AXL, ZNF254, YJU2B, RFNG, PTPRR, CAB39L, NAPG, TCF21, USP6NL, KDM6B, PRKCH, STK10, CCDC93, PRKAG2, MYO9A, LHFPL2, HSPH1, LOC127933115, FGF12, FOXJ3, AARS1, ATG101, CHEK2,
FASTKD5, SNW1, PFKFB3, RNF11, P3H2, MED17, ZBTB3, KLRB1, LRRC8E, MEGF6, TCF15, DCUN1D2, CLCA4, NEU2, MAPKBP1, PRKX, UPP1, HECA, EXOC6B, ZFPL1, NGFR, EMP1, PANX1, GNRH1, VSIG2,
GNL2, DERL1, PPM1A, EFCAB14, CYP11B1, RCE1, MYL9, IL3RA, SNAPC2, KITLG, EZR, NGRN, PTK2B, ZNG1A, RND1, ZFPM1, BAD, MTHFD2L, PPP2R5A, HAND2, VPS37C, ELK4, GPATCH3, TNFRSF10D, MMP13,
DGKE, ASB7, PPP3R1, SSTR5, NSMAF, ATP2C2, CIAO3, ATP6V1H, CDC25A, SLC38A2, ETV2, UVRAG, SNX7, GSTZ1, COQ10B, SERINC1, PI4K2A, KIF5C, ARL14, TEX11, GABPA, FGFR2, SUCO, ADM, PTPRS,
OSTM1, UPF3B, DNTTIP2, ATXN3, SH3BP5, PRKAA1, UBQLN2, GDAP2, GALR2, MKRN1, ZFYVE26, GNB1L, NAP1L2, ERC2, PPP1R13L, TERF1, SLC1A3, BNIP1, CEBPD, NHERF2, IL18RAP, DCTN4, STX5, PCDHGA11, CHD1,
KCNA4, ZNF10, BEST1, PHLDA2, ADGRD2, CAMTA2, NCOA3, CCL1, ATG5, MTERF4, OPRK1, CHIC2, DENND1B, SORBS3, CABP2, OXR1, TM9SF2, IKZF5, NIPBL, TRIM36, MT1M, MOSPD1, MCCC1, SERINC3, CRIPT,
ANKRD11, GATA6, DSE, ADPRM, GABARAPL1, ARIH1, IL1B, ZNF394, DMPK, SNIP1, PTPRE, VPS50, BARX1, ABTB2, KIAA0513, SLC3A2, UBE2B, PLA2G2F, HSPA13, PTPRK, ELL, FABP2, TRIM11, BBX, POFUT2,
ULBP2, ULBP1, MEF2A, AP4E1, AMN, DUSP11, NSUN3, KLHL26, AQP8, CD55, HTRA1, TFAP2A, KRT86, PAF1, AHCTF1, CPLX3, LFNG, PHKA1, GRAPL, GOLGB1, HBP1, OSBP, RGPD8, PNKP, CASS4,
UBR2, ZNF180, ARHGEF2, FGF18, SCN9A, OGFRL1, RASA4B, NECAP1, USPL1, MED9, HHLA2, ARNT2, PROCR, PRKRIP1, CLDN14, GARRE1, PLK3, H2BC17, CYTH1, CCNT1, ZMYM5, DOK7, PRMT8, NPAS1, CYSLTR1,
IL18R1, OPRD1, TMEM184B, H2BC9, DMTF1, VPS37B, TMEM242, ZNF225, CYTH2, ERMAP, SARS1, NTRK1, OSGIN2, KLHL24, NME8, HSPB6, H2BC4, NVL, CCNT2, NXF2B, MS4A2, RPS6KA2, CSF1R, TP73, SENP5,
PEX26, BEST2, WNT7B, FZD1, CYP11B2, PRDM9, EN1, TRIM52, PDCD10, SLC18A2, RALA, ELF4, PICK1, IGFALS, ARHGAP10, CTSD, DGKB, ILRUN, SUV39H2, CYTH3, FGF8, UST, SLC35A3, STYK1, ROM1,
EGR1, PDE1B, DNAJB9, UGT1A8, ING1, HIVEP2, H2BC14, TLR3, NUCB2, HIC1, IL11, FOXB1, TRIM38, EMSY, DPY19L4, SEMA3E, NABP1, ATP6V0B, A4GALT, TMEM127, KLF11, PRPF38B, FER, SMAD6, PLEKHH3,
CCNJ, RRAGC, SOX2, CSK, FGF13, HUNK, ZNF410, BRF2, FOXD3, TRAK2, APOBR, ZNF75D, ATP6V1C1, PRRG4, VSIG10, GPR25, CDK11A, ABCG4, MYNN, TULP3, MYLIP, GBX2, UBE2H, ADRA1B, FSCN2,
ANGPTL7, MICB, KCNK10, SOX15, PTPN1, CPEB3, SLC49A3, SMNDC1, FBXO22, IRF7, CBARP, PNRC1, LHX5, BPNT2, PYY, CPM, NFKBIA, VAV3, IQCB1, TUBB6, CCKBR, TTC1, CLDN7, MYBL1, DGKG,
MFSD1, CLK3, HPCA, TRMT61A, SERGEF, LARP6, SLC6A9, IL7R, CATSPERH, VCPIP1, MTFR1, ZNF506, SMURF2, FAM204A, INSL5, GALK2, ARHGEF26, UNC13A, OGA, AMPD2, RNF139, RUNX1, TBXA2R, BANP, GTF2H1,
NR2C2, CCDC59, CDCP1, ZFAND5, STMN3, FETUB, MMP2, TEF, CCNH, USP15, LAD1, SACK1E, MUC1, IL21R, RASA4, HDAC5, IL9, VGLL1, ITFG1, OSTF1, ADGRF1, CAVIN1, ADAM23, KLF7, NIBAN1,
MAPK8IP2, TXLNG, COLEC10, CD177, LSR, CDC45, ATF4, HSD3B2, SEC14L4, PLPP6, MUC3B, ATG2B, PRSS16, PPP1R2C, LTBR, GLIPR1, PRDM10, GPR87, MYO1F, SLC35F5, SMPD3, IL5RA, GPR162, ZNF34, DCAF13,
IKZF4, FRMD4B, TRIM23, SOWAHC, ZNF362, SBSPON, YWHAZ, CNTNAP3B, IMPG1, ERCC5, RYR2, SYTL3, OXSR1, HCK, MXD1, THAP10, SNPH, CNNM4, TNFRSF11A, ITGA5, LBX1, BLZF1, H1-2, ZNF234, CLTB,
EIF5A2, TCP11L1, CTNS, H2AC11, COLEC11, KLRF1, JPH2, SLC38A1, LRAT, AEN, PPWD1, NDST3, MAGIX, ZNF155, NHERF4, MAN2C1, MORN1, CALU, TLR1, TXK, YIPF5, ZDHHC17, REXO2, H2AC7, KRT6A,
CYLD, H2AC6, PTPN21, GUCY2D, YOD1, SMAD3, DMRT1, SLAMF8, KCNK5, NOL3, CYP2A13, RAD21L1, HS6ST1, DPF1, NTN3, PIGA, MAP3K2, SULT4A1, STX4, GPATCH8, RTL8A, SERTAD2, RGS18, ADAP2, ZNF473,
PKN1, KPNA5, PRKRA, PARP6, GLRA3, CD2AP, MAP3K14, YAP1, TULP1, CPSF7, ABHD5, ZC3H7A, FGFBP1, MYO5A, PAQR5, CASP1, SNX16, EML1, CLEC5A, OTUD7B, RNF44, CCDC82, SORCS3, LRRC8B, CHORDC1,
RXFP3, GPRIN1, ARHGAP45, PXDC1, ZNF154, CDKN2D, ADAM15, MTMR14, DSG3, EFNA5, HSF2, RMC1, PTGER4, LONRF3, NPL, BRSK2, PDE8A, AOX1, TBX19, AVIL, F2RL1, PLCE1, ZBP1, GAN, OFD1,
MCF2L2, TMBIM1, FN3K, KCNN2, GPR50, ZBTB7C, HTR2C, ANKS1B, CLCN4, MOCS1, TRIP11, LDAF1, PDGFB, SERPING1, FGF21, SLC22A1, H4C15, MYCT1, IER3, RNF122, PPM1B, WNT2B, SSTR1, ZNF292, SCAI,
GPR88, KLHL1, CRYZL1, RAB6A, SDCBP, DYNC1LI2, ZNF263, USP53, PPARG, PLCH2, CACNB3, DNAJC28, CYP17A1, ICAM5, DNAJC6, ZNF212, SIX3, GAD1, TCEA2, GPR176, ZNF771, DRC8, LSG1, CCNA1, SV2C,
H3C7, NHLH2, ELOC, SREK1IP1, TOP3B, USP21, GPR20, PHACTR2, TOX, CD160, SSX1, KLF9, GRB7, H1-1, KHDC1L, MXI1, PITX3, FFAR3, FOXC2, ARRB1, SUGP1, RAB3GAP1, GEMIN7, SERPINH1, PRELID3A,
PCDH8, ZNF322, STEEP1, PTCD2, STX12, S100A2, USP3, DCC, BIRC2, ASS1, CBX4, HOXA7, LRRC49, HESX1, BIRC3, RAD51, RTF2, SAP30L, PLEKHB2, SIAH1, PLXNA3, DRAP1, RAI14, CNTN5, CD44,
MPC2, PKD2L2, KCNK3, GMNN, RGPD1, CASP4, CDX2, FLNC, RNF24, PTTG1IP, CRX, DHRS3, PIAS1, NR1I3, ZDHHC7, LUC7L, MYCN, WBP4, KRT9, TPBG, GPR39, TMEM156, ELOVL4, UBXN1, KLHL25,
POU3F4, ZNF682, FGF5, LRCH1, UPF2, NAB2, XCL1, RPRM, RAP1B, DUSP8, PDE6A, TFIP11, SPRED2, SRP19, ENTPD2, IER5, GPR63, PHTF1, NCOA2, KRT34, GP5, RHOC, APOBEC3G, IRX4, FOXF2,
NELL2, SLC38A12, GCLC, NRDE2, BRD2, CASP5

Decreased expression (670):
ETFB, INTS3, TIMM9, MRPS2, C2CD5, PCCB, MELK, NUP85, MRPS16, PLK1, B4GAT1, STUB1, PSMG1, CDC20, SUV39H1, RPIA, POLE2, TRAP1, RUVBL1, PGM1, ADO, SLC5A6, COG7, UBE3C, SKIC2,
PARP1, CCNA2, POLR2I, RPS4Y1, ZDHHC6, GALE, CNDP2, MRPL12, TCTN1, CASP7, CRYZ, SCAND1, DDB2, CDK4, TARBP1, PCK2, COG2, NNT, PLEKHJ1, SACM1L, TOP2A, PLS1, AKR7A2, GET1, STK25,
CDK1, MRPL19, MRPS7, PSRC1, SLC2A6, THAP11, ISOC1, DHX29, ELAC2, CEBPA, STAMBP, DSG2, GNAS, LRPAP1, HEATR1, RBM15B, DNAAF5, GLOD4, CDKN1B, DPH2, PCBD1, CCNB2, IARS2, CDC25B, KLHDC2,
ERBB2, RPP38, TUBG1, PCNA, NENF, NT5DC2, PGAM4, PSME2, DECR1, NUP93, ANXA7, ABCB6, PYCR1, BLVRA, COA3, GCSH, TCEAL4, TUFM, PSME1, SCCPDH, MAP3K4, CHMP6, SNRPA, TMEM50A, PIP4K2B,
NIPSNAP1, SDHB, AIMP2, RNPS1, PPP2R3C, DAG1, FAIM, GEMIN4, EBNA1BP2, HSD17B10, ERO1A, LAGE3, EGF, FKBP3, NME4, STOML2, ASCC3, NELFB, YKT6, TESC, PFAS, SLC35F2, DHX30, ZNF318, NISCH,
ACOD1, CD320, WDR18, NUP62, NIT1, CETN3, SLC25A13, CCDC86, BLMH, UROS, NDUFA3, MRPL23, FAM216A, AGMAT, ICAM3, KIF11, PTOV1, NPM3, PRPF8, LRRC20, DNAAF2, ZMYM3, TASOR, FDFT1, ARL6IP4,
POLDIP2, CASP3, ENDOG, SPDEF, PM20D1, USP22, CTDNEP1, GEMIN6, NDUFB11, RRP12, MRPL58, PROS1, MYCBP, HMGA2, IPO4, DUS1L, DNAJA3, SNRNP25, COQ9, GPS1, CPNE3, MNAT1, ACP6, PIH1D1, ATRAID,
ITGAE, GDF15, ZDHHC24, PAXIP1, MARCKSL1, APEH, STMN1, PDF, GSTM5, POLD4, KDM1A, PXMP2, COG4, RPS27L, STXBP2, TMEM147, SLC25A11, HS2ST1, SPG7, LBR, SLC35B1, MMS19, TMEM177, TTI1, RUVBL2,
GAA, CARM1, ATP5ME, AGL, PDCD5, HNRNPR, APRT, GTF2H5, STAP2, NFS1, LSM2, OGFOD1, RNF170, NIPSNAP2, FTSJ1, DPY19L1, SCARB1, SUCLG2, ANAPC2, ALDH1A1, RTRAF, PAFAH1B3, ASGR2, CHMP4B, AGPAT1,
LDHD, TIMM13, ATP5MC1, PRPS2, TMX1, HSPBP1, RMI1, PYGL, COX6B1, AGBL5, HNRNPA2B1, GSTK1, TMEM33, FBXL2, MTCH2, ERBB3, DHRS7, RAB4A, PEBP1, MED24, PLIN3, SLC37A4, MRGBP, ERAL1, WDR77,
RSU1, SEPHS1, PHB1, S100A4, DLGAP5, G3BP1, PRPSAP1, TRIM32, ILK, OXLD1, ATP5F1D, APOH, DCPS, PMPCA, DEXI, TFDP1, SLC25A4, GEMIN2, MZT2A, KIF15, FASTKD3, PRMT3, NUP210, TMBIM4, DERA,
UCKL1, IDE, DMAC2L, APOO, SUPT16H, PIK3R4, MYL6B, UBAC1, ARID5B, TMED10, MZT2B, RPL36, BRD3, UQCR11, IMPDH2, TRAPPC12, CCNF, ABHD14A, ANP32A, MTHFD1, AURKA, LOC124907782, RIOX1, FXN, SUMO4,
TFB1M, SPTAN1, CCNB1, HSD17B11, NDUFA7, CCT7, TCTN3, POLR1A, SRMS, ALG6, GLB1, PLOD3, GCN1, PDIA4, ITGB5, IFRD2, CIAPIN1, CKAP5, ASF1B, XPNPEP1, SNRPF, NDUFB3, TRIM28, PPP1R8, EIF3I,
MRPS27, TBCB, TROAP, SIRT3, HDAC1, MFF, MTG1, CBX3, MCAT, TPX2, UCK2, INTS9, TUBB4B, EIF3CL, RRAGA, FARP1, ATP7B, GTF3C1, MACF1, TRIP13, MRPL34, MINDY1, PDHB, CENPS-CORT, SERBP1,
ATP5IF1, ZNF672, EDC4, KYAT1, TSEN2, NCAPD2, ACTA2, TBL1X, EMC6, PCYT2, TRAPPC4, UBE2C, UQCR10, ZWINT, RBMX, MRPL3, PTPN6, SIGMAR1, PPA2, TACC3, COA4, SKIC8, ERLIN1, ENOPH1, TRMT61B,
HDAC2, GTPBP6, ZNF586, EDF1, PRMT1, MAP7, RPS15A, ATP5MF, SLIRP, NCAPH, CATSPERZ, NUDT1, SLC22A3, LPGAT1, FIS1, RPL36AL, RRP1B, WDR12, ITGB1BP1, PCM1, ATIC, SLC30A9, KANSL1, PPP4C, PSME3,
AMZ2, SRSF9, SNF8, DENND10, GTF2A2, BIRC5, RNF123, DNPH1, RHOBTB1, LANCL1, POLR2F, PCBP4, GNPAT, PRPF4, SPDL1, GALK1, TIMM8B, RANGRF, GAMT, RNPEP, PPM1G, HLA-DRB4, KLHL9, MRPL11, MOGS,
TRIAP1, PMS1, DAZAP1, RPH3AL, IFNGR2, MED28, PHB2, DARS2, NUP133, SLC25A10, HPS6, TXLNA, IPO5, ELAVL1, ANAPC5, BUD23, LRRC40, E2F5, LSM7, THYN1, URM1, STAT1, JPT1, QTRT1, POLR3K,
PCYOX1L, ESD, CDKN3, GLT8D1, WRAP53, CRLF1, SPA17, BTBD3, RBBP4, TIMM17B, CPNE1, ECHS1, NUTF2, ICMT, PTBP1, MRPS33, MED16, CNIH1, NDUFC1, SOAT2, IBTK, MYBL2, NDUFB1, PKIG, TBC1D16,
ALDH18A1, SLC25A46, PHKB, FGL1, LGALS1, RPA3, NANOS3, UTP20, GFUS, EIF4E, VDAC3, SPAG16, PREB, CTPS1, MRPS14, NUP37, GGA3, MTARC1, METTL9, CSE1L, KIF2C, METTL13, FEN1, UBA2, KCNE4,
LGALS3BP, SRP9, KIF14, CRK, MAD2L1, LOC128031832, TSPAN4, CRELD2, IFT81, SPTSSA, CUEDC2, SDHC, LRRC47, NIF3L1, GINS1, CERS1, NPLOC4, DNM1L, EMC9, VARS1, GNE, CDCA8, PPP1R26, XRCC5, NDUFS4,
SPINK2, MRPS35, GMPPA, CLTA, MRPL30, VKORC1, RPL38, U2SURP, MPST, SLC38A10, ERLIN2, PA2G4, MRPL24, BRD3OS, FASTK, COX7A2, EML4, SYT17, DAPL1, TM9SF3, ACTMAP, HADH, BCS1L, ZC3H4, SF3B3,
MYH10, BOLA2B, SSNA1, NDUFS7, TIMM23, BTBD1, UXT, NEK4, PGLS, XPO1, SNRPG, NDUFS3, DHRS4, ASB9, CBFB, NDUFB6, KIF18B, ZNF580, GYG1, RNF220, MDN1, AGA, DHRS2, GOT2, G6PC3,
LSM4, CAPN15, SERPINA1, EMC8, NLRX1, ISOC2, SSRP1, SMARCC1, BRCA1, GLB1L2, VCAN, SNX6, BABAM1, PCOLCE, PFN1, STRA6, GINS2, TMA16, RPL41, SCAP, LYPLA2, DNMT1, NUDCD3, RPS27, RPLP1,
ABCE1, MRPL35, BLTP2, TMEM186, AAR2, MAP2K2, SEC61A1, MOGAT2, CISD1, CBR4, UBA1, ZNF606, TPGS2, UQCRC1, GOLGA7, UQCRQ, MINPP1, SDF2L1, SAMM50, NME5, DCBLD2, OXSM, PTGDS, SNRPE, PLCXD1,
BCKDK, GDPD5, SLC35A1, MLST8, SARS2, BLOC1S1, ASL, PRKAR1A, HMGB3, ACY1, PDSS1, GREB1L, NCAPG2, PGAP2, EXTL2, ANKFY1, UBA3, RPL23A, DPP3, RPS24, MTREX, MRPS17, POLR2L, MTX1, FKTN,
NUDC, SMARCD3, CDC7, TNS3, RAP2C, TMPO, RPS5, LBHD1, ECI1, SEC23A, AHCY, ARSA, RAN, CNNM3, NMT1, MAGT1, ETV4, ZKSCAN7, LRIG1, S100A9
